# colchicine

Organism: Homo sapiens
Source: DSigDB
Evidence: expression signature from Connectivity Map microarrays

Down in HL60 cells (130):
- DDX10 (DEAD-box helicase 10)
- PEX3 (peroxisomal biogenesis factor 3)
- GEMIN4 (gem nuclear organelle associated protein 4)
- PAK1IP1 (PAK1 interacting protein 1)
- GEMIN6 (gem nuclear organelle associated protein 6)
- SRSF7 (serine and arginine rich splicing factor 7)
- SRM (spermidine synthase)
- EIF4EBP1 (eukaryotic translation initiation factor 4E binding protein 1)
- PNO1 (partner of NOB1 homolog)
- NCF1 (neutrophil cytosolic factor 1)
- S100A9 (S100 calcium binding protein A9)
- TWNK (twinkle mtDNA helicase)
- TIMM8B (translocase of inner mitochondrial membrane 8 homolog B)
- RRS1 (regulator of ribosome synthesis 1)
- PRDX4 (peroxiredoxin 4)
- ODC1 (ornithine decarboxylase 1)
- SYNCRIP (synaptotagmin binding cytoplasmic RNA interacting protein)
- TSR1 (TSR1 ribosome maturation factor)
- AKAP1 (A-kinase anchoring protein 1)
- SNORA56 (small nucleolar RNA, H/ACA box 56)
- ORM2 (orosomucoid 2)
- NIP7 (nucleolar pre-rRNA processing protein NIP7)
- EIF2B3 (eukaryotic translation initiation factor 2B subunit gamma)
- PSTPIP2 (proline-serine-threonine phosphatase interacting protein 2)
- NOC3L (NOC3 like DNA replication regulator)
- ERLIN1 (ER lipid raft associated 1)
- NOLC1 (nucleolar and coiled-body phosphoprotein 1)
- PRTN3 (proteinase 3)
- DNAJA1 (DnaJ heat shock protein family (Hsp40) member A1)
- FXN (frataxin)
- DLX2 (distal-less homeobox 2)
- TMEM177 (transmembrane protein 177)
- SNORD19B (small nucleolar RNA, C/D box 19B)
- HSPH1 (heat shock protein family H (Hsp110) member 1)
- PUS1 (pseudouridine synthase 1)
- PWP2 (PWP2 small subunit processome component)
- FUT4 (fucosyltransferase 4)
- SQLE (squalene epoxidase)
- UNG (uracil DNA glycosylase)
- HSPA1B (heat shock protein family A (Hsp70) member 1B)
- SDF2L1 (stromal cell derived factor 2 like 1)
- TFB2M (transcription factor B2, mitochondrial)
- ELOVL6 (ELOVL fatty acid elongase 6)
- NCF1C (neutrophil cytosolic factor 1C (pseudogene))
- MIR664B (microRNA 664b)
- WDR3 (WD repeat domain 3)
- NOP16 (NOP16 nucleolar protein)
- RPP40 (ribonuclease P/MRP subunit p40)
- MRTO4 (MRT4 homolog, ribosome maturation factor)
- EBNA1BP2 (EBNA1 binding protein 2)
- AGPAT5 (1-acylglycerol-3-phosphate O-acyltransferase 5)
- SERPINB10 (serpin family B member 10)
- RPIA (ribose 5-phosphate isomerase A)
- SLC39A14 (solute carrier family 39 member 14)
- POLR1C (RNA polymerase I and III subunit C)
- HSPA5 (heat shock protein family A (Hsp70) member 5)
- LARP1 (La ribonucleoprotein 1, translational regulator)
- EGR1 (early growth response 1)
- IRF8 (interferon regulatory factor 8)
- ESF1 (ESF1 nucleolar pre-rRNA processing protein)
- BCL2 (BCL2 apoptosis regulator)
- HSPA1A (heat shock protein family A (Hsp70) member 1A)
- GNL3 (G protein nucleolar 3)
- RRP7A (ribosomal RNA processing 7 homolog A)
- UCP2 (uncoupling protein 2)
- MYB (MYB proto-oncogene, transcription factor)
- PSAT1 (phosphoserine aminotransferase 1)
- IDH3A (isocitrate dehydrogenase (NAD(+)) 3 catalytic subunit alpha)
- NCF1B (neutrophil cytosolic factor 1B (pseudogene))
- ORM1 (orosomucoid 1)
- PCYOX1L (prenylcysteine oxidase 1 like)
- BCAT1 (branched chain amino acid transaminase 1)
- TRMT11 (tRNA methyltransferase 11)
- S100A8 (S100 calcium binding protein A8)
- PRDM13 (PR/SET domain 13)
- PUS7 (pseudouridine synthase 7)
- PPAT (phosphoribosyl pyrophosphate amidotransferase)
- PMS1 (PMS1 homolog 1, mismatch repair system component)
- LRP8 (LDL receptor related protein 8)
- SLC29A2 (solute carrier family 29 member 2)
- URB2 (URB2 ribosome biogenesis homolog)
- SLC16A1 (solute carrier family 16 member 1)
- SPP1 (secreted phosphoprotein 1)
- SEH1L (SEH1 like nucleoporin)
- SNRPD1 (small nuclear ribonucleoprotein D1 polypeptide)
- ABCE1 (ATP binding cassette subfamily E member 1)
- STC2 (stanniocalcin 2)
- GTPBP4 (GTP binding protein 4)
- NAT10 (N-acetyltransferase 10)
- NAV3 (neuron navigator 3)
- EXOSC7 (exosome component 7)
- RIOX2 (ribosomal oxygenase 2)
- CITED2 (Cbp/p300 interacting transactivator with ED-rich tail 2)
- EMG1 (EMG1 N1-specific pseudouridine methyltransferase)
- EPRS1 (glutamyl-prolyl-tRNA synthetase 1)
- SLC1A5 (solute carrier family 1 member 5)
- HGF (hepatocyte growth factor)
- MAT2A (methionine adenosyltransferase 2A)
- WDR12 (WD repeat domain 12)
- MYC (MYC proto-oncogene, bHLH transcription factor)
- FARSA (phenylalanyl-tRNA synthetase subunit alpha)
- TTC27 (tetratricopeptide repeat domain 27)
- BCL11A (BCL11 transcription factor A)
- SLC29A1 (solute carrier family 29 member 1 (Augustine blood group))
- PUM3 (pumilio RNA binding family member 3)
- C8orf33 (chromosome 8 open reading frame 33)
- DDX18 (DEAD-box helicase 18)
- FASN (fatty acid synthase)
- CCDC86 (coiled-coil domain containing 86)
- RRP15 (ribosomal RNA processing 15 homolog)
- REXO2 (RNA exonuclease 2)
- CCDC85B (coiled-coil domain containing 85B)
- TUBB4B (tubulin beta 4B class IVb)
- ATR (ATR checkpoint kinase)
- UBE2J1 (ubiquitin conjugating enzyme E2 J1)
- TUBB (tubulin beta class I)
- MAK16 (MAK16 homolog)
- GART (phosphoribosylglycinamide formyltransferase, phosphoribosylglycinamide synthetase, phosphoribosylaminoimidazole synthetase)
- KBTBD11 (kelch repeat and BTB domain containing 11)
- BAG2 (BAG cochaperone 2)
- DKC1 (dyskerin pseudouridine synthase 1)
- TRIM14 (tripartite motif containing 14)
- PDCD11 (programmed cell death 11)
- EXOSC2 (exosome component 2)
- SLIRP (SRA stem-loop interacting RNA binding protein)
- MRPS12 (mitochondrial ribosomal protein S12)
- NR2F2 (nuclear receptor subfamily 2 group F member 2)
- POLR3K (RNA polymerase III subunit K)
- WDR43 (WD repeat domain 43)
- MRPL24 (mitochondrial ribosomal protein L24)

Up in HL60 cells (132):
- ABCA1 (ATP binding cassette subfamily A member 1)
- ACTG1P4 (actin gamma 1 pseudogene 4)
- ACVR1 (activin A receptor type 1)
- ADARB1 (adenosine deaminase RNA specific B1)
- AKAP13 (A-kinase anchoring protein 13)
- AMY1A (amylase alpha 1A)
- AMY1B (amylase alpha 1B)
- AMY1C (amylase alpha 1C)
- AMY2A (amylase alpha 2A)
- AMY2B (amylase alpha 2B)
- ANXA1 (annexin A1)
- ANXA2 (annexin A2)
- ANXA2P2 (annexin A2 pseudogene 2)
- ARHGEF40 (Rho guanine nucleotide exchange factor 40)
- ARID5B (AT-rich interaction domain 5B)
- ARL4C (ARF like GTPase 4C)
- ATP2B1 (ATPase plasma membrane Ca2+ transporting 1)
- BCL3 (BCL3 transcription coactivator)
- BTG1 (BTG anti-proliferation factor 1)
- CAPN2 (calpain 2)
- CASP7 (caspase 7)
- CCNG2 (cyclin G2)
- CD55 (CD55 molecule (Cromer blood group))
- CD58 (CD58 molecule)
- CD83 (CD83 molecule)
- CD86 (CD86 molecule)
- CFLAR (CASP8 and FADD like apoptosis regulator)
- CLDND1 (claudin domain containing 1)
- CREM (cAMP responsive element modulator)
- CSNK1D (casein kinase 1 delta)
- CTSB (cathepsin B)
- CYP1B1 (cytochrome P450 family 1 subfamily B member 1)
- CYTH1 (cytohesin 1)
- DOCK4 (dedicator of cytokinesis 4)
- DSE (dermatan sulfate epimerase)
- DUSP4 (dual specificity phosphatase 4)
- DYNLT1 (dynein light chain Tctex-type 1)
- EPAS1 (endothelial PAS domain protein 1)
- EPB41L3 (erythrocyte membrane protein band 4.1 like 3)
- FAM13A (family with sequence similarity 13 member A)
- FCGR2A (Fc gamma receptor IIa)
- FLI1 (Fli-1 proto-oncogene, ETS transcription factor)
- FTH1 (ferritin heavy chain 1)
- FTH1P5 (ferritin heavy chain 1 pseudogene 5)
- GAB2 (GRB2 associated binding protein 2)
- GABARAPL1 (GABA type A receptor associated protein like 1)
- GABARAPL3 (GABA type A receptor associated protein like 3 (pseudogene))
- GBP2 (guanylate binding protein 2)
- GLIPR1 (GLI pathogenesis related 1)
- GNG11 (G protein subunit gamma 11)
- GPR137B (G protein-coupled receptor 137B)
- GPR183 (G protein-coupled receptor 183)
- H2AC6 (H2A clustered histone 6)
- H2BC5 (H2B clustered histone 5)
- HECA (HECA ribonucleoprotein granule regulator)
- HOMER1 (homer scaffold protein 1)
- IER3 (immediate early response 3)
- IFRD1 (interferon related developmental regulator 1)
- IL10RA (interleukin 10 receptor subunit alpha)
- IL1RN (interleukin 1 receptor antagonist)
- ITGAV (integrin subunit alpha V)
- JOSD1 (Josephin domain containing 1)
- JUND (JunD proto-oncogene, AP-1 transcription factor subunit)
- KLF6 (KLF transcription factor 6)
- KLF7 (KLF transcription factor 7)
- KLHL24 (kelch like family member 24)
- KPNA4 (karyopherin subunit alpha 4)
- KRAS (KRas proto-oncogene, GTPase)
- KYNU (kynureninase)
- LASP1 (LIM and SH3 protein 1)
- LITAF (lipopolysaccharide induced TNF factor)
- LPP (LIM domain containing preferred translocation partner in lipoma)
- LPXN (leupaxin)
- MAFF (MAF bZIP transcription factor F)
- MALT1 (MALT1 paracaspase)
- MCTP2 (multiple C2 and transmembrane domain containing 2)
- MICAL2 (microtubule associated monooxygenase, calponin and LIM domain containing 2)
- NR4A2 (nuclear receptor subfamily 4 group A member 2)
- NR4A3 (nuclear receptor subfamily 4 group A member 3)
- NT5E (5'-nucleotidase ecto)
- NTAN1 (N-terminal asparagine amidase)
- OLR1 (oxidized low density lipoprotein receptor 1)
- OSBPL11 (oxysterol binding protein like 11)
- PDE4B (phosphodiesterase 4B)
- PDLIM7 (PDZ and LIM domain 7)
- PHLDA1 (pleckstrin homology like domain family A member 1)
- PLAGL1 (PLAG1 like zinc finger 1)
- PLAUR (plasminogen activator, urokinase receptor)
- PLEKHO1 (pleckstrin homology domain containing O1)
- PLSCR1 (phospholipid scramblase 1)
- PPP1R16B (protein phosphatase 1 regulatory subunit 16B)
- PTPN22 (protein tyrosine phosphatase non-receptor type 22)
- PTPRC (protein tyrosine phosphatase receptor type C)
- RAPGEF2 (Rap guanine nucleotide exchange factor 2)
- RGCC (regulator of cell cycle)
- RHOB (ras homolog family member B)
- RIN3 (Ras and Rab interactor 3)
- RIOK3 (RIO kinase 3)
- RIT1 (Ras like without CAAX 1)
- RUNX3 (RUNX family transcription factor 3)
- SAMSN1 (SAM domain, SH3 domain and nuclear localization signals 1)
- SAT1 (spermidine/spermine N1-acetyltransferase 1)
- SDC2 (syndecan 2)
- SEC14L1 (SEC14 like lipid binding 1)
- SERINC1 (serine incorporator 1)
- SERPINB1 (serpin family B member 1)
- SGK1 (serum/glucocorticoid regulated kinase 1)
- SHTN1 (shootin 1)
- SIK3 (SIK family kinase 3)
- SIPA1L1 (signal induced proliferation associated 1 like 1)
- SKIL (SKI like proto-oncogene)
- SLC16A10 (solute carrier family 16 member 10)
- SMOX (spermine oxidase)
- SPAG9 (sperm associated antigen 9)
- SRD5A1 (steroid 5 alpha-reductase 1)
- STK38L (serine/threonine kinase 38 like)
- STXBP3 (syntaxin binding protein 3)
- SWAP70 (switching B cell complex subunit SWAP70)
- TANK (TRAF family member associated NFKB activator)
- THBS1 (thrombospondin 1)
- TIMP1 (TIMP metallopeptidase inhibitor 1)
- TNFRSF1B (TNF receptor superfamily member 1B)
- TPM4 (tropomyosin 4)
- TRIB1 (tribbles pseudokinase 1)
- TRPS1 (transcriptional repressor GATA binding 1)
- TUBB2A (tubulin beta 2A class IIa)
- WDR1 (WD repeat domain 1)
- WIPF1 (WAS/WASL interacting protein family member 1)
- WIPI1 (WD repeat domain, phosphoinositide interacting 1)
- YPEL5 (yippee like 5)
- ZBTB18 (zinc finger and BTB domain containing 18)
- ZMIZ1 (zinc finger MIZ-type containing 1)

Down in MCF7 cells (2):
- ZNF652 (zinc finger protein 652)
- PRKAA1 (protein kinase AMP-activated catalytic subunit alpha 1)

Up in MCF7 cells (12):
SRF, ZYX, AREG, TGFB2, SAMD4A, MGLL, GDF15, EPPK1, JUN, KLF6, ATF3, LPIN1

Down in PC3 cells (6):
F2RL1 TRIB2 TUBA4A TUBB TUBB3 TUBB4B

Up in PC3 cells (12):
TGFB2 ATF3 TNFAIP3 DUSP1 GLIPR1 TUFT1 IL11 PDLIM5 CXCL8 CCN1 UGCG CCN2

Down in SKMEL5 cells (13):
BHLHE40, CDKN1B, DCT, ERBB3, FGF14, NREP, PIK3R1, PIK3R3, SNAI2, TUBA1C, TUBB, TUBB4A, TUBB4B

Up in SKMEL5 cells (46):
- ARHGAP29 (Rho GTPase activating protein 29)
- ARPC4 (actin related protein 2/3 complex subunit 4)
- ATF3 (activating transcription factor 3)
- ATP6V0E1 (ATPase H+ transporting V0 subunit e1)
- B4GALT1 (beta-1,4-galactosyltransferase 1)
- CCN1 (cellular communication network factor 1)
- CCN2 (cellular communication network factor 2)
- CDC42SE1 (CDC42 small effector 1)
- COX5B (cytochrome c oxidase subunit 5B)
- CTTN (cortactin)
- CXCL1 (C-X-C motif chemokine ligand 1)
- CXCL8 (C-X-C motif chemokine ligand 8)
- DKK1 (dickkopf Wnt signaling pathway inhibitor 1)
- EEF1D (eukaryotic translation elongation factor 1 delta)
- EIF2AK3 (eukaryotic translation initiation factor 2 alpha kinase 3)
- ENO1 (enolase 1)
- FOSL1 (FOS like 1, AP-1 transcription factor subunit)
- GDF15 (growth differentiation factor 15)
- GEM (GTP binding protein overexpressed in skeletal muscle)
- H3-3A (H3.3 histone A)
- HMG20B (high mobility group 20B)
- IK (IK cytokine)
- JUN (Jun proto-oncogene, AP-1 transcription factor subunit)
- JUND (JunD proto-oncogene, AP-1 transcription factor subunit)
- LIMA1 (LIM domain and actin binding 1)
- LINC00273 (long independently transcribed non-coding RNA 273)
- MIR4746 (microRNA 4746)
- MRPL52 (mitochondrial ribosomal protein L52)
- P2RX7 (purinergic receptor P2X 7)
- PRKAG2 (protein kinase AMP-activated non-catalytic subunit gamma 2)
- PSMB4 (proteasome 20S subunit beta 4)
- RANBP1 (RAN binding protein 1)
- RGS2 (regulator of G protein signaling 2)
- RHOB (ras homolog family member B)
- RND3 (Rho family GTPase 3)
- RPL14 (ribosomal protein L14)
- RPL27A (ribosomal protein L27a)
- RPL37A (ribosomal protein L37a)
- RPL38 (ribosomal protein L38)
- RPLP2 (ribosomal protein lateral stalk subunit P2)
- RPS10 (ribosomal protein S10)
- RPS11 (ribosomal protein S11)
- SPIDR (scaffold protein involved in DNA repair)
- TCF3 (transcription factor 3)
- TMCO6 (transmembrane and coiled-coil domains 6)
- UBXN6 (UBX domain protein 6)
